calmidazolium
Homo sapiens, DSigDB

Evidence: expression signature from Connectivity Map microarrays

Down in MCF7 cells (108):
AK2, ALG6, AMD1, AP1S2, ATP5F1C, ATXN7L3B, B3GNT2, BBX, BLTP2, C6orf120, CAV1, CCNE2, CEBPA, COX20, COX4I1, CSAD, CXCL12, DDX28, DLG3, DNA2, EIF4A1, ELOA, ENDOD1, EXTL2, FGFR3,
FKSG49, FUT9, GEMIN6, GET1, GJA9-MYCBP, GOLGA8A, GTSE1, GYG2, H2AX, HAUS5, HIRA, HNRNPDL, HTR1E, HTRA1, IVD, LETM1, LOC402469, MAMLD1, MAT2A, MCMBP, MINDY1, MSANTD2, MTMR9, MYCBP, MZT2B,
N4BP2L2, NAA40, NACA, NALF2, NASP, NR2F2, PABPN1, PCBP2, PCDHGA1, PCDHGA10, PCDHGA11, PCDHGA12, PCDHGA2, PCDHGA3, PCDHGA4, PCDHGA5, PCDHGA6, PCDHGA7, PCDHGA8, PCDHGA9, PCDHGB1, PCDHGB2, PCDHGB3, PCDHGB4, PCDHGB5,
PCDHGB6, PCDHGB7, PCDHGC3, PCDHGC4, PCDHGC5, PDCD6, PDS5B, PKIA, PLCXD1, PLEKHA5, POLQ, PRR3, RANBP3, RHOT2, RPL37A, SATB2, SAXO6, SENP3, SENP3-EIF4A1, SFPQ, SIVA1, SKP2, SLC25A16, SLC29A1, SLC35D1,
SLC6A8, SNORA48, SNORA67, SNORD10, SOBP, SRSF6, TEDC2, U2SURP

Up in MCF7 cells (182):
INHBE, GADD45B, H1-2, H4C2, H3C8, HES1, H2BC8, JUND, HMGCS1, H3C2, NCALD, OSER1, PER1, H3C11, MT1P3, SOCS2, H2AC6, TRIM2, LPIN1, TIPARP, H2BC4, TRIB1, DNAJB9, MYC, JUNB,
NR4A3, VEGFA, FOSL2, RCAN1, SOX9, TENT5A, AREG, TNNT2, NR4A1, FUT6, FOS, CYP1B1, IER3, MT2A, ISCA1, H4C6, ME1, CCNL1, RND1, SPRED2, H2BC12L, KDM3A, BCL6, H4C11, H4C8,
H4C3, IRS2, GABARAPL1, NFIL3, CGA, H4C14, DUSP1, H3C1, MSMO1, BHLHE40, EFNA1, H2BC6, CYP26A1, MFAP5, ID3, SGMS1, DUSP8, NR4A2, DUSP5, H4C12, H3C12, MT1G, CYP1A1, NEAT1, KLF10,
HERPUD1, HOXC6, CHAC1, CSHL1, JUN, MT1H, RELB, H2BC10, BDKRB2, CCN1, SIK1, ATF3, REL, ZFAND5, TXNIP, DDIT4, H4C9, PMAIP1, H2AC19, IER2, PNRC1, RGS16, H2BC9, H2BC5, KLF2,
MT1F, CEBPG, H2BC21, SQSTM1, MIR612, H4C15, PPP1R15A, KLF6, FOXO3B, H2BC12, ID1, H2AC18, INSIG1, H4C5, NFKBIA, H4C1, PHLDA1, H2BC7, SKIL, MCL1, MAFF, HMOX1, H3C4, TNFAIP3, GABRR1,
DDIT3, H2AC7, H4C4, ASNS, TSC22D3, ZNF165, DUX5, ZFP36, CCNG2, H2AC8, TXNRD1, AKR1C2, ISG20, GADD45A, SLC30A1, DUX3, DUSP4, TFAP2A, ELF3, NEDD9, H2AC4, SLCO4A1, H4C16, MT1HL1, GCLM,
AKR1C1, H4C13, ID2, RHOB, CAMTA1, MT1X, DUX1, CEBPB, EGR1, TSC22D1, LDLR, H2BC11, AKIP1, SLC38A2, TRIB3, H3C6, H3C10, SLC7A11, GDF15, BRD2, CEBPD, GABARAPL3, H3C3, BMERB1, AKR1C3,
NUAK2, GEM, H3C7, SOCS1, TGFBI, FOXO3, KLHL24
